Organism: Homo sapiens
Source: Harmonizome dataset Tahoe Therapeutics Tahoe 100M Perturbation Atlas
Set type: drug perturbation
Association: gene-drug perturbation associations by differential expression of gene following drug perturbation
Measurement: gene expression by RNA-seq

Increased expression (100):
PM20D1, DST, PDE10A, GDA, CDH11, COL8A1, KYNU, GRAMD1B, HSP90AA1, COL5A2, PDLIM5, FMNL2, ZSWIM6, HNRNPA2B1, ASPH, TRIO, TGFBR1, MAML3, SRGAP1, TXNRD1, SMOC1, SPTBN1, NEK7, SH3KBP1, INTS6,
CRIM1, BCAR3, ADARB2, CTIF, PDE4D, TBC1D8, VCL, SPOCK1, HSP90AB1, TNPO1, ANTXR1, HERC4, TOP2A, CENPF, ATP2B1, DOCK4, SMAD2, SLC7A11, SAMD4A, ATXN1, DOCK5, COL4A5, ADARB1, PTPN14, BDNF,
SLC2A13, FLRT2, CREB3L2, SFPQ, HNRNPH1, DYNC1H1, CARD16, ASPM, SLF1, COL4A6, PTEN, LAMA1, PTPRM, RAB3B, DNER, CTNNAL1, WWTR1, CTSC, AKAP13, HUWE1, MYH9, TEAD1, MALT1, HNRNPU, ARHGAP29,
AP1S3, USP9X, NPM1, ATXN7, DNAH14, ARL15, TOP1, HNRNPA1, CHD1, PLCB4, CNOT1, MED13L, DNAJC5, MDM2, EXOC6B, DCBLD2, EIF4G3, BMP6, NRDC, GLCE, SLC39A8, NTN4, HSPD1, CTNNA1, MPP2

Decreased expression (100):
- CD55 (CD55 molecule (Cromer blood group))
- FN1 (fibronectin 1)
- VIM (vimentin)
- GAPDH (glyceraldehyde-3-phosphate dehydrogenase)
- HSP90B1 (heat shock protein 90 beta family member 1)
- TMSB10 (thymosin beta 10)
- RPS6 (ribosomal protein S6)
- PTMA (prothymosin alpha)
- NAMPT (nicotinamide phosphoribosyltransferase)
- IGFBP3 (insulin like growth factor binding protein 3)
- ADAMTS6 (ADAM metallopeptidase with thrombospondin type 1 motif 6)
- RPLP1 (ribosomal protein lateral stalk subunit P1)
- PLCB1 (phospholipase C beta 1)
- SOX4 (SRY-box transcription factor 4)
- FTL (ferritin light chain)
- RPL35A (ribosomal protein L35a)
- CYP1B1 (cytochrome P450 family 1 subfamily B member 1)
- S100A6 (S100 calcium binding protein A6)
- SEMA3A (semaphorin 3A)
- WARS1 (tryptophanyl-tRNA synthetase 1)
- HLA-B (major histocompatibility complex, class I, B)
- STC1 (stanniocalcin 1)
- RPS19 (ribosomal protein S19)
- NCKAP5 (NCK associated protein 5)
- RPL31 (ribosomal protein L31)
- AGAP1 (ArfGAP with GTPase domain, ankyrin repeat and PH domain 1)
- PDE3A (phosphodiesterase 3A)
- RPL37A (ribosomal protein L37a)
- IL6 (interleukin 6)
- CDH13 (cadherin 13)
- GBE1 (1,4-alpha-glucan branching enzyme 1)
- LRRFIP1 (LRR binding FLII interacting protein 1)
- DPP10 (dipeptidyl peptidase like 10)
- RASSF8 (Ras association domain family member 8)
- CANX (calnexin)
- RPS23 (ribosomal protein S23)
- RPS8 (ribosomal protein S8)
- RPS27 (ribosomal protein S27)
- FTH1 (ferritin heavy chain 1)
- HSPA5 (heat shock protein family A (Hsp70) member 5)
- RPL36A (ribosomal protein L36a)
- HLA-A (major histocompatibility complex, class I, A)
- RPL19 (ribosomal protein L19)
- PYGL (glycogen phosphorylase L)
- B2M (beta-2-microglobulin)
- RPL12 (ribosomal protein L12)
- RPS24 (ribosomal protein S24)
- ADGRD1 (adhesion G protein-coupled receptor D1)
- RPL34 (ribosomal protein L34)
- RPS16 (ribosomal protein S16)
- SLC16A6 (solute carrier family 16 member 6)
- RBMS3 (RNA binding motif single stranded interacting protein 3)
- CTNND2 (catenin delta 2)
- PTPN12 (protein tyrosine phosphatase non-receptor type 12)
- TGFBI (transforming growth factor beta induced)
- RPL7A (ribosomal protein L7a)
- P4HA1 (prolyl 4-hydroxylase subunit alpha 1)
- RPS14 (ribosomal protein S14)
- GNAS (GNAS complex locus)
- NDRG1 (N-myc downstream regulated 1)
- TENM3 (teneurin transmembrane protein 3)
- IER3 (immediate early response 3)
- TBXT (T-box transcription factor T)
- RPL36 (ribosomal protein L36)
- RPS27A (ribosomal protein S27a)
- DHRSX (dehydrogenase/reductase X-linked)
- EIF1 (eukaryotic translation initiation factor 1)
- EGR1 (early growth response 1)
- INHBA (inhibin subunit beta A)
- RBPJ (recombination signal binding protein for immunoglobulin kappa J region)
- OASL (2'-5'-oligoadenylate synthetase like)
- P4HB (prolyl 4-hydroxylase subunit beta)
- TPM4 (tropomyosin 4)
- ERO1A (endoplasmic reticulum oxidoreductase 1 alpha)
- TIMP1 (TIMP metallopeptidase inhibitor 1)
- CTSL (cathepsin L)
- RPS12 (ribosomal protein S12)
- BMERB1 (bMERB domain containing 1)
- BASP1 (brain abundant membrane attached signal protein 1)
- ZMYND8 (zinc finger MYND-type containing 8)
- RPL35 (ribosomal protein L35)
- MCL1 (MCL1 apoptosis regulator, BCL2 family member)
- RABGEF1 (RAB guanine nucleotide exchange factor 1)
- RPL37 (ribosomal protein L37)
- RPS29 (ribosomal protein S29)
- S100A10 (S100 calcium binding protein A10)
- TMSB4X (thymosin beta 4 X-linked)
- NBEAL1 (neurobeachin like 1)
- WSB1 (WD repeat and SOCS box containing 1)
- RPS21 (ribosomal protein S21)
- DGKD (diacylglycerol kinase delta)
- ERC2 (ELKS/RAB6-interacting/CAST family member 2)
- RPS3 (ribosomal protein S3)
- RPLP2 (ribosomal protein lateral stalk subunit P2)
- SEMA3D (semaphorin 3D)
- BCAS3 (BCAS3 microtubule associated cell migration factor)
- CNOT2 (CCR4-NOT transcription complex subunit 2)
- SLC2A3 (solute carrier family 2 member 3)
- LAMB1 (laminin subunit beta 1)
- MXI1 (MAX interactor 1, dimerization protein)

Set: Demeclocycline_NCI-H460
Demeclocycline perturbation in NCI-H460 cell line (Tahoe Therapeutics)
